Set: S100A6
Organism: Homo sapiens
Source: Harmonizome dataset CM4AI KOLF21J CRISPRi Gene Perturbation Atlas
Set type: gene perturbation
Association: gene-gene perturbation associations by differential expression of gene A following perturbation of gene B
Measurement: gene expression by RNA-seq
S100 calcium binding protein A6. The protein encoded by this gene is a member of the S100 family of proteins containing 2 EF-hand calcium-binding motifs. S100 proteins are localized in the cytoplasm and/or nucleus of a wide range of cells, and involved in the regulation of a number of cellular processes such as cell cycle progression and differentiation. S100 genes include at least 13 members which are located as a cluster on chromosome 1q21. This protein may function in stimulation of Ca2+-dependent insulin release, stimulation of prolactin secretion, and exocytosis. Chromosomal rearrangements and altered expression of this gene have been implicated in melanoma. [provided by RefSeq, Jul 2008] (NCBI Entrez Gene Database, 6277)

Increased expression (249):
BLNK, NPFFR1, MMP12, KLF5, C11orf87, GDPD4, RASSF10, DNAI2, ANKRD55, ZNF311, POTEJ, SEMA3G, RGS22, MLC1, LIPH, DRC1, DIO1, HIC1, ARR3, ACVRL1, CYP2A6, IRF2-DT, FSCN3, TSNAXIP1, RASL10A,
GSTM5, AFM, SELPLG, SLC6A4, OR52H1, SCG2, UNC13C, TM4SF1, PCDHB7, HCRTR1, PLIN1, HES3, PLEKHG7, CCL1, FFAR4, CTNNAL1, PTGER3, PCDH8, CRX, OCSTAMP, DPPA3, DLL4, S100A7, LRRC61, BHMT2,
C3orf22, ABCG5, SFTPB, KCNJ9, SIGLEC7, F2, ASB14, ADH1A, TNIP3, RFPL3, CXCL1, POSTN, RAPSN, MSC, SPATA31G1, GGTA1, EIF2S3B, SPATS1, HTATSF1, GPR35, PNLIPRP1, C20orf202, RSPH4A, TMPRSS3, MYEOV,
DOK3, MATCAP2, RTL9, SPMAP2L, OR56B2, SPEGNB, MAP3K4-AS1, C1orf232, C17orf113, MDFIC2, MUCL3, CFAP299, GARIN6, DUSP29, GPR37L1, ZNF705D, MEOX1, LIX1, CCDC17, ARL5C, IFIT2, MTNR1B, CXCL16, ELAVL4, HHEX,
OR2A25, FPR2, CD79A, CATSPER3, KL, CSAG3, MS4A5, UGT2A1, HNF1B, PABPC1L2A, ALG10B, GZMM, AWAT1, TLR7, POLR2D, KLHL35, ZMYND15, TDRD10, CYS1, FAM209B, DRD2, CRHR1, LMOD3, VWA3A, BCO1,
MS4A7, ISL2, BPIFB4, THTPA, PLEKHS1, MPZL1, PCDHGB2, GAL3ST2, CTF1, ZNF132, CDR2L, BTN2A1, MYADML2, SV2C, TEKT2, CHI3L2, TRIM7, TYR, TSPAN16, SERPINB7, KCNA2, IL26, DRC7, TEX29, ZNF835,
EIF4E1B, MYH7B, NOBOX, COL17A1, PPP1R14C, CFAP47, PTPN22, ITGB3, GLRB, SMIM17, LRRC3, CTSW, CTSS, SLC13A4, LHB, LOXL4, DEFB134, C5orf46, VAC14, PIK3R6, RAB7B, GATM, TCN1, KCNH3, AGBL4,
XCR1, SDSL, HRG, FUT3, THSD1, RPEL1, SPHK1, STEAP4, SPAG8, ZNF319, POU3F3, LST1, CLEC2A, RNASE6, RNASE7, KLLN, PBK, GID4, ESR2, CLCC1, TFAP4, PLIN4, ZBTB42, HAPLN1, DYDC1,
FHOD1, RPTOR, TNFRSF12A, TBC1D30, ZNF71, TALDO1, MDFI, MEIOSIN, ZMPSTE24, MYO16, CHD5, AFF2, TBCA, C9orf72, ZSCAN9, SHISA9, PHETA1, ANKRD33, BTNL8, TMEM102, OPRL1, PAM, TMUB1, ZDHHC11, PHYKPL,
EHD2, DISP1, VPS37B, PRKCB, RPL23A, CHMP1B, DNAAF9, ZNF189, DCXR, GLIS3, SLX4IP, PHLDA1, CDRT4, DACH2, NETO2, CD24, MAP1S, PKD1L2, FBP1, TACC3, GRN, RGL1, DUSP18, UQCC2

Decreased expression (94):
CPM, GPR183, ZFP28, CABIN1, NPIPA7, GOLGA6L7, S100A6, DCP1A, TDRD6, B3GNT8, PGBD4, FAM110D, MYL5, FLOT1, LEP, ACRBP, MAFA, WDR59, HPGD, SERF1B, RHCG, C9orf43, ABCC11, C17orf114, GDF9,
BHLHA9, TAS2R5, NVL, CD200, TIAM2, AADACL3, HNRNPA1L2, TNC, ARHGAP11B, C11orf86, TRIM73, KCTD4, ERICH6, GPR12, ERVV-2, SLC52A1, CLEC4C, HSD17B1, RBPJL, INSL6, GFI1B, KLC3, GOLGA8H, SUN3, C4orf51,
PRKG2, UBN2, MUC19, MROH8, BIK, SUSD5, TCEANC, AMBP, CNRIP1, SRD5A1, ACSS2, MBD5, SIGMAR1, CPNE2, IRAK2, SLC27A6, LIN7B, SMIM29, PRKD2, ALX3, CDK5RAP3, DDRGK1, HSF2BP, BUB1, SLC41A1,
LYSMD2, PKHD1, C6orf132, TRIM5, ADAP2, HLA-A, JAM3, CYP19A1, MTMR9, MRPL37, CKAP4, ZNF763, DMXL2, RGP1, ANK2, ALDH9A1, ADGRL2, LRIG2, CPSF4
